Gene set: BRD-K49055432_A66_A549_24_h_0.04_um
Species: Homo sapiens
Database: Harmonizome dataset LINCS L1000 CMAP Signatures of Differentially Expressed Genes for Small Molecules
Set type: small molecule perturbation
Association: gene-small molecule associations by differential expression of gene following small molecule perturbation
Measurement: gene expression by L1000 assay

Increased expression (1):
AEBP1

Decreased expression (2):
KYNU PROM1
